Organism: Homo sapiens
Source: Harmonizome dataset NIBR DRUG-seq U2OS MoA Box Gene Expression Profiles
Set type: drug perturbation
Association: gene-drug perturbation associations by differential expression of gene following drug perturbation
Measurement: gene expression by RNA-seq

Increased expression (1):
RHOG

Gene list: AE-80-WH32_0.01uM
Dose=0.01uM (Novartis)
